# GSE124375_13_v_12_chd2_mouse

Organism: Mus musculus (genes given as human orthologs)
Source: Harmonizome dataset RummaGEO Gene Perturbation Signatures
Set type: gene perturbation
Association: gene-gene perturbation associations by differential expression of genes across RNA-seq samples from NCBI GEO
Measurement: gene expression by RNA-seq

mef wt pregnancy ko vs e13.5 chaserr / chd2m/ mef matched chd2+/ cross (RummaGEO, )

Increased expression (788):
EPHA7, MAP2K4, CGGBP1, RBM18, SUZ12, FGF7, PTS, LACTB2, NAA30, CANX, CSNK1G3, TOMM20, AK6, STT3A, EIF3E, SUCO, NSD3, RFK, RPS26, AP1S2, MAN1A1, STK39, FAM135A, PURB, BET1,
FAM76B, SERP1, ZMPSTE24, TLK1, SRP19, DDX52, ADK, RABL3, HNRNPU, MPP7, SPOPL, ACVR2A, CHORDC1, CYLD, UBR1, PFDN4, GTF2H1, VMP1, TBC1D12, TM9SF3, GNL3L, NUP62CL, HDAC2, HAPSTR1, SPAST,
SAMTOR, COX16, ZDHHC20, PDHB, FGF19, SKP1, VPS50, RPF1, OTX2, ATXN10, FBXO22, PPP1CB, PPP6C, ZNF654, NUDT4, MTERF3, ABCB7, RBMXL2, PKN1, RASGRP3, DSTN, ASH2L, TMEM69, GPRASP3, PDCD10,
KBTBD7, MTPN, SNX14, MAGT1, LPAR6, ZNF655, CDV3, RCN2, JADE1, NAF1, GPALPP1, ZNF660, BPNT2, EIF3M, TRIM59, SH3BGRL, BCAP29, ATP5PD, PSMD14, PDE12, GMFB, ARRDC3, SLC30A4, ACSL4, RPS20,
CCNG1, METAP2, ATL2, SELENOF, MOSPD2, SKIC3, DNAJC19, CCNC, PKIA, IREB2, NCOA4, APOO, MTMR2, CAB39, ELOVL4, HNRNPD, KRIT1, LRRC58, DRAM2, SUGT1, PLS3, GNG10, ATP6V1A, OLA1, MAD2L1,
PDK3, CARNMT1, RPS3A, HNRNPDL, ATP6V1G1, TAF13, SNRPB2, DESI2, TPP2, CENPQ, CNOT6, AZIN1, TMEM59, CNOT6L, PPM1B, BMP2K, CXADR, BMPR2, NUP35, CRNKL1, SARNP, ZNF606, GTF2A1, ITGB8, TBPL1,
BZW1, NODAL, KRCC1, OGA, UGDH, TMEM68, KIF2A, C1GALT1, ATP2B1, PAFAH1B2, ADGRG6, ALG11, PLAA, RPL5, TDP2, GOLIM4, DPP8, CNEP1R1, CNOT7, FKBP3, STXBP3, ENY2, RASA2, NUCLEOLIN, PPP3CB,
DENR, GPBP1, RPL10A, STEEP1, RAB18, SLC19A2, CSNK2A1, RIOK2, AP3M1, PSIP1, PPID, CYRIB, AGPS, ZNF281, AKT3, ORC4, POLR3K, TIMM8A, TAF1B, PPP2R2A, CHMP1B, CRYZL1, SMARCAD1, TMEM65, XIAP,
UBE2A, TMEM33, RPL10, GGPS1, GDI2, SCG3, RAB21, PHOSPHO2, DUSP19, TTC9C, FZD3, AKAP7, IFT25, EI24, SNRPG, N4BP2, CWC27, DCX, PAWR, TDRD3, ATXN7L3B, FAM3C, ETF1, ABCA5, TTC1,
ZRANB1, AGPAT5, AGL, KPNA1, ARL5A, ARIH1, MAN1A2, TRH, TSPAN6, TARDBP, FBXO33, MKLN1, MFF, LUC7L2, APAF1, GULP1, ARPC5, C12orf75, THYN1, BMI1, EPB41, PAFAH1B1, CACNA2D1, SIRT1, DIPK2A,
UBE2V2, AGFG1, INPP5F, AP3S1, HSD17B12, DENND10, CENPL, RPS6KB1, AP4S1, YY1, PALMD, PPP2R5C, CDC27, FMNL2, CRK, DHX9, MAPK8, PLOD2, NADK2, RPL12, HAUS2, ACTR10, RLIM, STK17B, MRPS9,
ASDURF, TMX3, HS6ST2, CACUL1, EMC7, HOMER1, SOCS4, MORF4L1, TOPORS, WDR26, SNAPC3, TMOD3, RC3H1, DNAJC10, DNAJB4, SFPQ, SKA2, VPS35, MAOA, RAP2C, MDM2, MAPK1, TOGARAM1, C18orf32, RTN4,
TMEM126A, TMEM245, DLAT, NDUFB4, ELOC, PSME4, RPRD1A, MZT1, PLA2G4A, CFL2, ITGAV, MRPS22, SPRYD7, ARMC1, CUL2, RBM3, CISD2, MRPL1, FBXO11, CACYBP, RNF217, CYP20A1, DRG1, FGFBP3, ETFRF1,
PRKG1, RPL22L1, ARFGEF1, MAPRE1, RAB11A, SNRPE, TRMT11, SELENOT, UBE2D3, GPC3, NFYB, GGNBP2, RNGTT, ZNF451, NEGR1, PFN2, C1D, PNO1, PRKDC, PGRMC2, VPS26A, CLCN5, TRAPPC6B, PANK3, ZMYM6,
NXT2, TCEAL9, CAMK2D, TCEAL8, EXOC5, GPCPD1, MPLKIP, PRPF40A, TRPM7, RPL17, GLMN, TPM4, RPS15A, NAA20, GNAI3, RAB2A, CALM2, ADAMTS5, ZBTB10, KRAS, NUCKS1, YME1L1, COMMD10, CBX1, ACTR3,
BIVM, HERC4, RPS8, RNF19A, REEP3, MLLT11, GTF2B, CHUK, RPL11, LAMTOR3, INTS6, PIAS2, PTP4A2, EIF2S2, GNAQ, CAPZA2, BLZF1, SLC25A13, FYTTD1, LYSET, GNPNAT1, SLC35F1, HPF1, CSNK1A1, IER3IP1,
HNRNPH1, SLC38A6, UBA3, VAMP3, BOLA3, CNBP, PRKAA1, PAPOLA, RNF168, MRPS18C, UQCRB, UBE2D2, MAK16, RFX7, CRIPT, MED7, TMED7, YAE1, EPM2AIP1, COQ10B, RNF115, STRBP, MTPAP, RBBP7, TMEM47,
USP7, RNF146, BBS4, FBXL5, PSMC6, CDC50A, MRPS33, KIAA0232, FRY, ARL15, YY2, DDX1, MLLT3, ZFAND5, NDUFAF4, GCLC, CEPT1, PCNP, LSM5, RBIS, NSA2, MDM4, MEF2A, ARL1, GTF2A2,
PRDX1, RAB33B, UTP11, MAP3K2, POGLUT1, CYCS, GNG5, CD164, CDKAL1, RPS24, FXR1, PCNA, UTRN, RSL1D1, SLC25A36, POGK, ATP6V1D, THOC1, TM2D1, FBXW7, MARCHF7, SLC20A1, IFRD1, GSKIP, CHD2,
RBPJ, PTPMT1, ARL5B, PPP2R5E, PSMA1, EIF4G2, SNX16, HNRNPA1, ARMCX1, ITCH, ATP5PF, GLRX3, ARCN1, IST1, CYB5B, RAB10, CAPN7, CLASP2, NPM1, RAB3C, GMPS, CBX3, BRIX1, FGF13, DPY19L4,
LACTB, ATAD1, CBFB, LMBRD2, MEMO1, PPP1R12A, RAP2B, RPS4X, FUNDC1, SMARCA5, PHF6, CD80, UFD1, SRSF10, PRPS2, SBNO1, TCEA1, POLK, TEX10, C21orf91, HCCS, PSMA3, ANAPC4, PAK3, GABRA5,
HDGFL3, HSF2, RPL22, NREP, VPS37A, VAMP4, NCKAP1, RAB5IF, POMP, PARG, ANAPC10, CCDC59, ABHD13, RPS6, NETO2, LYRM2, HPRT1, TRAPPC2, RPP30, TMX1, CPE, DHX29, SEC63, CDC42, SEH1L,
FBXO8, EIF2A, DDX20, MMGT1, NKRF, ARGLU1, USP14, RETREG1, TRIP12, TFAM, MCTS1, CHIC1, USP1, SNX4, TMEM167A, SHOC2, NUFIP1, EFR3A, CCDC90B, SLC4A7, CALD1, HSPD1, PPP4R3A, GNL2, WDR75,
RPL7L1, RASA1, CA10, PUM2, LNPEP, YWHAQ, ASAH1, TGFBR1, API5, FEM1C, RHOT1, NAA50, TOP2B, SRP72, KLHDC2, PKD2, MSL3, AFF4, HNRNPLL, PPHLN1, VBP1, AKIRIN2, MARCHF5, SRP9, FASTKD1,
ERP44, POLR3F, CNIH1, ALKBH8, CLTC, TMTC3, CLPX, ACTR2, PPP6R3, DDIT4L, UGP2, SON, NOP58, SEMA3C, SF3B6, ACBD5, GNAI1, PPFIBP1, BMPR1A, MTFR1, SNX7, MICU3, DLD, AEBP2, TMA7,
FLRT2, HNRNPA0, ATP6V1H, SENP5, STRAP, TMEM168, TUG1, UBE2N, C9orf85, OGT, SF3B1, PIP4P2, HNRNPC, VPS54, RRAGB, CETN2, ORC2, ZCRB1, CBX5, ABCG2, ARL8B, UBE2G1, SEPTIN7, SENP6, UBE2B,
TMX2, MRPL51, ARAP2, IDI1, TXNL1, NUDCD2, SP3, CCNH, XPO1, TM9SF2, RMND5A, RPL38, WDR12, GPX8, MOB4, PDIA3, DYRK1A, TBCA, SUB1, ANKRD13C, TRIM44, PPP4R2, MOSPD1, NIPA2, GSK3B,
RAB1A, SEC61G, ZYG11B, POLR1F, TAF9B, RRAGD, COPB1, ANP32E, WDR35, COPS3, DNAJA1, GCLM, COPB2, TMX4, CUL5, UNC13C, SAR1B, LRPPRC, LLPH, NEK7, VDAC3, PTP4A1, SNAPC1, SLAIN2, TRIP4,
SEC62, SUMO2, LYSMD3, RB1, DHX15, SPRED1, TLR4, H2AZ1, MRPL23, ZFP91, PPP3CA, SSR3, SSR1, DYNLT3, TOR1AIP2, NBEA, SEPTIN2, BUD31, GBE1, HS2ST1, LIN7C, PHLDB2, TBCE, PSMA6, HMGCLL1,
CCDC47, COPS5, CUL3, RPS27L, BROX, HNRNPK, RPL36A, RNF103, ABHD10, RPL23, TBC1D19, ZC2HC1A, ZKSCAN8, TMEM64, ASF1A, PAXBP1, WRN, NRDC, DENND5B, SUMO1, BTBD7, TMSB4X, KBTBD2, FAM91A1, HSPA13,
BTF3L4, ZNG1A, TIPRL, STYX, POLE4, RPGR, UBE2W, RAB5A, ZBTB6, GPD2, MRPL33, ARMCX3, B3GALT1, G3BP2, PPM1D, BTBD1, EDA2R, SERPINI1, TMEM165, TMEM184C, UBR3, NNT, SACM1L, SUCLA2, RAMAC,
SLC71A1, CHSY1, PBX1, THAP12, TNKS2, GOLPH3, ADSS2, ARFIP1, RND3, PPP2CA, RNPC3, ST13, MYEF2

Decreased expression (383):
S1PR2, FBXW5, JUNB, MYDGF, AP2S1, IFI44L, BMP1, CBX6, TBC1D9B, FKBP11, CSNK1G2, YIF1B, RPLP2, SBNO2, LTBP4, SYNGR1, BST2, LGALS9, CDC42EP5, EXT2, ABCD1, HTRA2, SOCS3, STAT1, NDUFB10,
DNMBP, TUBB, P2RY6, APRT, PSMB10, SHFL, TNFSF12, ISLR, ZNHIT2, PCOLCE, SPPL2B, TLE5, STK25, IDH2, PRR5, DVL1, ABHD11, CEBPB, PSMD4, ORAI3, IPO4, RPS27A, MMP14, FAM3A, UBA7,
CTSD, CALM3, CTDSP1, TSPO, PIANP, OAF, FXYD1, TRIM28, UQCR11, SNURF, OLFML3, POP7, CARM1, PLOD1, HELZ2, ZNFX1, COL6A2, CACNB3, SLC41A1, APBA3, PTH1R, TNIP1, ADAM15, ZNF575, RHBDF1,
IFI27L2, FZD2, TNS2, CD248, MVB12B, COPE, G6PD, TUBB4B, EGR1, PACS1, HINT1, MOB3A, SF3B5, NUCB1, ELOF1, MGST3, PIGQ, TREX1, PLBD2, CPSF1, SLC3A2, AKNA, ALDH18A1, RFC2, MFAP2,
POLR2E, PLAC8, FHIP2B, NDUFA7, CD151, TMED3, ADAR, SMCO1, PLOD3, APEH, RAE1, PIK3R2, NUMBL, TWF2, SEMA3F, PTK7, COL1A2, UHRF1, TRAF7, DNAJB12, MRPL43, MAVS, DAG1, NPEPL1, CDC37,
ACD, RPL18A, KIAA0319L, DNM2, TXNDC5, IRF9, THBS4, FCGRT, NUMA1, KANK2, TUBB2A, PTBP1, SLC7A5, PPP1R14B, MAST3, S1PR3, GTF2H3, CYC1, RABL6, PPP1R13B, RPL36, APCDD1, OBSL1, SPARC, SHMT2,
NDUFB9, HSF1, C11orf24, FLOT2, CORO1B, ATP2B4, TSPAN14, FHOD1, MXD3, APOBEC1, PLEKHH3, RPL13, NDUFA13, ISYNA1, FGFR1, REN, IL11RA, DGCR2, ARMC6, STAT6, EMC10, CDK2AP2, SORBS3, MAP4, CRTAP,
CRABP1, TPCN1, TUBA1C, EMP2, TMEM250, PSAP, LRRC15, FBLN2, DDX41, ELMO2, NAGA, HTRA3, EEF2, COL1A1, TUBA1B, SERPINH1, NEK6, AURKB, MGAT1, PLD3, HSPB2, EHMT2, RPUSD1, SLC38A10, PIP5K1C,
COPG1, FAM110B, EMILIN2, CHID1, PTOV1, DCTN1, SPOUT1, ZDHHC8, NCAPH2, MPND, WRAP73, THY1, CRAT, INKA1, LBP, RAB43, SMOC2, PACS2, NLGN2, FBLN1, GNA12, HROB, HPS1, EVA1B, SMARCD2,
NDUFS8, GMPPA, RPL31, GPX1, TCF25, UQCRQ, EIF3K, CRIP1, PTPA, STRADA, SNX8, UQCR10, NDUFS7, GRN, SLC9A1, BCL3, IRX1, DDOST, ANKRD11, AQP1, ADGRA2, RPP25L, VSTM2B, MRPL14, PLCB3,
CDC42EP2, AGRN, MOV10, GPS2, METTL17, AMPD2, DDB1, LY6E, USP19, PLEKHG5, DLK1, HDAC6, GLB1, CNP, MAN2B1, SLC39A5, MAPK3, PEAR1, LOXL1, UNC93B1, JOSD2, PLA2G15, PLSCR3, CAVIN3, AGPAT2,
NPDC1, TESK1, TMEM222, NOSIP, PLXNA3, SCAP, LGALS3BP, CAPN1, UBE2L6, TIMM13, REX1BD, DCTN2, FGFRL1, R3HDM4, MCRS1, POLRMT, SOX10, TCIRG1, TRIM25, PSMB6, CRTC3, LGALS1, CTSZ, CTDSP2, IRX2,
SMARCC2, RPLP1, IQSEC1, EPHB2, SEPTIN8, DAB2IP, DNAJB1, SH3BGRL3, EFEMP2, TULP3, PPIB, PODN, TBL3, CDK16, STAT5B, STK16, UBE3B, TRABD, TMEM109, RGMA, ACTR1A, B4GALT5, LRP10, RNH1, GNAS,
LRIG1, ST6GALNAC4, CUL7, ROMO1, C1QTNF6, CORO2B, TMEM94, SDHD, CAPG, BGN, RNF213, MBTPS1, DUSP7, TPI1, FAM89B, MFSD12, DGKZ, MBD3, CREBBP, AP2M1, IQSEC2, COL5A1, SLIT3, RPS15, ARPC1B,
RNF26, MED9, FOLR2, KIAA2013, POFUT2, SLC5A9, ADAMTS2, AKR1A1, PABIR1, RPL19, CABIN1, AEBP1, NXNL2, STAB1, COTL1, PLXND1, IER2, CERCAM, ARRB2, DVL2, CENPB, S100A11, ABHD17A, PDGFRB, DPP7,
RCN3, ELOVL1, COL6A3, ADAM8, ALAD, GPC1, UCP2, NISCH

Study: GSE124375
Link: https://rummageo.com/term-search?q=GSE124375
